Gene set: Tirabrutinib (hydrochloride)_SW 1088
Species: Homo sapiens
Database: Harmonizome dataset Tahoe Therapeutics Tahoe 100M Perturbation Atlas
Description: Tirabrutinib (hydrochloride) perturbation in SW 1088 cell line (Tahoe Therapeutics)
Set type: drug perturbation
Association: gene-drug perturbation associations by differential expression of gene following drug perturbation
Measurement: gene expression by RNA-seq

Increased expression (100):
- HLA-B (major histocompatibility complex, class I, B)
- B2M (beta-2-microglobulin)
- HSPA5 (heat shock protein family A (Hsp70) member 5)
- HSP90B1 (heat shock protein 90 beta family member 1)
- STC1 (stanniocalcin 1)
- TGFBI (transforming growth factor beta induced)
- TMSB10 (thymosin beta 10)
- TRA2A (transformer 2 alpha homolog)
- VIM (vimentin)
- ZC3HAV1 (zinc finger CCCH-type containing, antiviral 1)
- SOD2 (superoxide dismutase 2)
- MT2A (metallothionein 2A)
- CALR (calreticulin)
- SEC31A (SEC31 homolog A, COPII component)
- PTMA (prothymosin alpha)
- SPARC (secreted protein acidic and cysteine rich)
- COL6A1 (collagen type VI alpha 1 chain)
- FTH1 (ferritin heavy chain 1)
- HSP90AB1 (heat shock protein 90 alpha family class B member 1)
- IL6 (interleukin 6)
- HLA-A (major histocompatibility complex, class I, A)
- GOLGA4 (golgin A4)
- TIMP3 (TIMP metallopeptidase inhibitor 3)
- MATR3 (matrin 3)
- CCNI (cyclin I)
- IQGAP1 (IQ motif containing GTPase activating protein 1)
- NAMPT (nicotinamide phosphoribosyltransferase)
- HIP1 (huntingtin interacting protein 1)
- HLA-C (major histocompatibility complex, class I, C)
- CANX (calnexin)
- RABGEF1 (RAB guanine nucleotide exchange factor 1)
- HYCC1 (hyccin PI4KA lipid kinase complex subunit 1)
- H3-3B (H3.3 histone B)
- RAB1A (RAB1A, member RAS oncogene family)
- CALU (calumenin)
- NR3C1 (nuclear receptor subfamily 3 group C member 1)
- BHLHE40 (basic helix-loop-helix family member e40)
- COPA (coat protein complex I subunit alpha)
- PDIA3 (protein disulfide isomerase family A member 3)
- ERO1A (endoplasmic reticulum oxidoreductase 1 alpha)
- ZNF395 (zinc finger protein 395)
- LRRFIP1 (LRR binding FLII interacting protein 1)
- AP3B1 (adaptor related protein complex 3 subunit beta 1)
- SKIC3 (SKI3 subunit of superkiller complex)
- EIF1 (eukaryotic translation initiation factor 1)
- SDC4 (syndecan 4)
- ADM (adrenomedullin)
- RND3 (Rho family GTPase 3)
- WASF2 (WASP family member 2)
- ZNF292 (zinc finger protein 292)
- CALM2 (calmodulin 2)
- FMNL2 (formin like 2)
- RBM39 (RNA binding motif protein 39)
- AHNAK (AHNAK nucleoprotein)
- YWHAZ (tyrosine 3-monooxygenase/tryptophan 5-monooxygenase activation protein zeta)
- DNAJC3 (DnaJ heat shock protein family (Hsp40) member C3)
- HOOK2 (hook microtubule tethering protein 2)
- ANKRD11 (ankyrin repeat domain 11)
- GOLGB1 (golgin B1)
- TM4SF1 (transmembrane 4 L six family member 1)
- TENT2 (terminal nucleotidyltransferase 2)
- SEPTIN7 (septin 7)
- ANXA5 (annexin A5)
- RBM25 (RNA binding motif protein 25)
- LGALS1 (galectin 1)
- UBE2D3 (ubiquitin conjugating enzyme E2 D3)
- TMEM39A (transmembrane protein 39A)
- ZCCHC7 (zinc finger CCHC-type containing 7)
- TMED9 (transmembrane p24 trafficking protein 9)
- ANXA1 (annexin A1)
- HSPA9 (heat shock protein family A (Hsp70) member 9)
- RPS23 (ribosomal protein S23)
- CSDE1 (cold shock domain containing E1)
- LOC112694756 (uncharaterized LOC112694756)
- MARCHF6 (membrane associated ring-CH-type finger 6)
- HIVEP2 (HIVEP zinc finger 2)
- FTL (ferritin light chain)
- AKAP13 (A-kinase anchoring protein 13)
- TMEM158 (transmembrane protein 158)
- IGFBP7 (insulin like growth factor binding protein 7)
- HNRNPA1 (heterogeneous nuclear ribonucleoprotein A1)
- PTN (pleiotrophin)
- TFG (trafficking from ER to golgi regulator)
- HNRNPDL (heterogeneous nuclear ribonucleoprotein D like)
- RPL11 (ribosomal protein L11)
- FUS (FUS DNA/RNA binding protein)
- FNDC3A (fibronectin type III domain containing 3A)
- SRP54 (signal recognition particle 54)
- PTGES2 (prostaglandin E synthase 2)
- UGCG (UDP-glucose ceramide glucosyltransferase)
- LIMS1 (LIM zinc finger domain containing 1)
- NFKBIA (NFKB inhibitor alpha)
- RNF24 (ring finger protein 24)
- HMGB2 (high mobility group box 2)
- AFF4 (ALF transcription elongation factor 4)
- ITGA5 (integrin subunit alpha 5)
- OPTN (optineurin)
- TMEM165 (transmembrane protein 165)
- UBC (ubiquitin C)
- EEF2 (eukaryotic translation elongation factor 2)

Decreased expression (100):
- FN1 (fibronectin 1)
- SERPINE1 (serpin family E member 1)
- SMYD3 (SET and MYND domain containing 3)
- PTPN12 (protein tyrosine phosphatase non-receptor type 12)
- SMURF1 (SMAD specific E3 ubiquitin protein ligase 1)
- VCL (vinculin)
- PSD3 (pleckstrin and Sec7 domain containing 3)
- ASPH (aspartate beta-hydroxylase)
- EGFR (epidermal growth factor receptor)
- SDK1 (sidekick cell adhesion molecule 1)
- COL7A1 (collagen type VII alpha 1 chain)
- RAI1 (retinoic acid induced 1)
- ZBTB20 (zinc finger and BTB domain containing 20)
- SLC4A7 (solute carrier family 4 member 7)
- RPS6KC1 (ribosomal protein S6 kinase C1)
- TANC2 (tetratricopeptide repeat, ankyrin repeat and coiled-coil containing 2)
- AGAP1 (ArfGAP with GTPase domain, ankyrin repeat and PH domain 1)
- C1D (C1D nuclear receptor corepressor)
- DPYSL2 (dihydropyrimidinase like 2)
- OGA (O-GlcNAcase)
- ITFG1 (integrin alpha FG-GAP repeat containing 1)
- ITPR1 (inositol 1,4,5-trisphosphate receptor type 1)
- PRKD1 (protein kinase D1)
- MRTFA (myocardin related transcription factor A)
- GALNT18 (polypeptide N-acetylgalactosaminyltransferase 18)
- IMMP2L (inner mitochondrial membrane peptidase subunit 2)
- ACTN1 (actinin alpha 1)
- AFDN (afadin, adherens junction formation factor)
- TGM2 (transglutaminase 2)
- KIAA1217 (KIAA1217)
- SLC8A1 (solute carrier family 8 member A1)
- DLG1 (discs large MAGUK scaffold protein 1)
- LPP (LIM domain containing preferred translocation partner in lipoma)
- SMURF2 (SMAD specific E3 ubiquitin protein ligase 2)
- C1orf21 (chromosome 1 open reading frame 21)
- C3 (complement C3)
- FLNB (filamin B)
- RUNX1 (RUNX family transcription factor 1)
- MACF1 (microtubule actin crosslinking factor 1)
- BCKDHB (branched chain keto acid dehydrogenase E1 subunit beta)
- TSC22D2 (TSC22 domain family member 2)
- FOXO3 (forkhead box O3)
- HIPK2 (homeodomain interacting protein kinase 2)
- SEMA5A (semaphorin 5A)
- RGS17 (regulator of G protein signaling 17)
- FRYL (FRY like transcription coactivator)
- MEF2A (myocyte enhancer factor 2A)
- ATP2A2 (ATPase sarcoplasmic/endoplasmic reticulum Ca2+ transporting 2)
- MRPS6 (mitochondrial ribosomal protein S6)
- PRELID2 (PRELI domain containing 2)
- KIF2A (kinesin family member 2A)
- GRB10 (growth factor receptor bound protein 10)
- KIRREL1 (kirre like nephrin family adhesion molecule 1)
- MYOF (myoferlin)
- KCNH8 (potassium voltage-gated channel subfamily H member 8)
- LASP1 (LIM and SH3 protein 1)
- ECE1 (endothelin converting enzyme 1)
- PKP4 (plakophilin 4)
- COL6A3 (collagen type VI alpha 3 chain)
- USP47 (ubiquitin specific peptidase 47)
- MED13L (mediator complex subunit 13L)
- ITGB1 (integrin subunit beta 1)
- PIAS2 (protein inhibitor of activated STAT 2)
- AKT3 (AKT serine/threonine kinase 3)
- DGKG (diacylglycerol kinase gamma)
- MTCL1 (microtubule crosslinking factor 1)
- JAZF1 (JAZF zinc finger 1)
- NHSL1 (NHS like 1)
- HMGXB3 (HMG-box containing 3)
- FAM3C (FAM3 metabolism regulating signaling molecule C)
- UBE2E2 (ubiquitin conjugating enzyme E2 E2)
- FNDC3B (fibronectin type III domain containing 3B)
- CDK6 (cyclin dependent kinase 6)
- STARD13 (StAR related lipid transfer domain containing 13)
- NAV1 (neuron navigator 1)
- PCNX4 (pecanex 4)
- CST3 (cystatin C)
- DIP2A (DIP2 acetate--CoA ligase A)
- OSMR (oncostatin M receptor)
- TIMP1 (TIMP metallopeptidase inhibitor 1)
- INHBA (inhibin subunit beta A)
- SETBP1 (SET binding protein 1)
- GSE1 (Gse1 coiled-coil protein)
- NSMCE2 (NSE2 SUMO ligase component of SMC5/6 complex)
- R3HCC1L (R3H domain and coiled-coil containing 1 like)
- MAPKAPK2 (MAPK activated protein kinase 2)
- CUL3 (cullin 3)
- WNK1 (WNK lysine deficient protein kinase 1)
- BAZ1B (bromodomain adjacent to zinc finger domain 1B)
- DDX60L (DExD/H-box 60 like)
- ARHGAP24 (Rho GTPase activating protein 24)
- SOCS5 (suppressor of cytokine signaling 5)
- ZEB1 (zinc finger E-box binding homeobox 1)
- CD47 (CD47 molecule)
- IWS1 (interacts with SUPT6H, CTD assembly factor 1)
- AFAP1 (actin filament associated protein 1)
- N4BP2L2 (NEDD4 binding protein 2 like 2)
- NRIP1 (nuclear receptor interacting protein 1)
- TGFB1 (transforming growth factor beta 1)
- SLC33A1 (solute carrier family 33 member 1)
